# MCF7 SRT1720 HCL 10NM 24H

Organism: Homo sapiens
Source: Enrichr library Sciplex Drug Perturbation Signatures 2025
Set type: genes differentially expressed after treatment with a drug or compound
Resource: https://jaspar.elixir.no/

Up-regulated or higher (498):
MALRD1 PTBP1 ECE1 SACK1B BICDL2 DTNA BRI3BP TICRR SAMD12 BAZ1A ICMT NCOA3 SCARB1 PTPRK PALLD KPNA4 PATJ RPL15 EIF4B MTREX COX4I1 SAP30BP ST14 PPP1R13B RPS24
RPS6KA3 RPL6 FBXO16 PTPN12 SPPL2A HS6ST3 GSK3B CTNND2 LPCAT3 RSL24D1 TANC2 CUX1 BMS1 ZHX3 R3HDM2 SYTL2 COP1 RRM2 DEGS2 BRMS1L FOXK2 UPF2 ZFR HECTD1 PPP4R3B
PPP1CA ATP6V1A PFN1 KRT18 LAPTM4B PLEKHA5 MPPE1 CCSER1 USP48 MTSS1 LRRC58 ZNF804B ENO1 LLGL2 ICE2 TXNDC15 ZBTB2 VPS45 GPRC5A CHLSN GATAD1 RIC1 SYNGR2 SRP72 ZC3H13
TRIM37 PRR14L PDE8A ATP9A SRBD1 ECHDC2 WAC FHIT PSMD4 SMAP1 PIP5K1A RNF40 NRG3 UBE2I HACD3 RPN1 CPSF7 TEAD1 BUB3 BPTF SLC39A6 SUPT3H ERCC6 APP GOLGA3
NCAPG2 CYB561 CALR RTN4RL1 TULP4 RNASE3 TPD52L1 TOP2A PTPRE ADAM10 ROCK2 NKAIN1 UIMC1 PABPC1 DDAH1 TEX14 SLC52A2 TDRD3 ZNF451 PARD3 TATDN1 MDGA2 PRMT1 PRSS23 TMTC3
SLTM FBXL5 XIAP OCIAD1 MRPS25 H2AJ DOP1B SLC2A13 PLXNA4 CHD4 CHD1 CDCA4 SLC27A2 IMMT RPS3 BMPR2 USP34 FBXW4 FAM168B MAP3K1 TUBD1 AFDN SNU13 CCDC142 BRAF
TCF7L2 ABCC5 ARID1B GLS2 GPAA1 TTC19 KATNIP GPBP1 BANP CD81 DYNLL2 MKI67 BCAS3 SLC31A1 JADE2 ARFGEF3 TEX2 RPS5 DPYD NRP1 TPX2 AP3D1 ABCA3 HERC4 TUG1
TMBIM6 IARS1 PRKCA EIF4EBP2 ARID4B MYO5C AP1G1 RPS18 KIF14 ATP8B1 TMOD3 ITFG1 MUSK DHCR24 CSNK1G2 GAS2L3 BRWD1 COX5B WDHD1 FAM120A XPO5 SLC11A2 ZNF217 CYB5B SFT2D2
FKBP4 EPCAM TSC2 ITCH PRPF40A ARHGAP26 PCDHB16 FBXW11 TMCC1 LUC7L3 ATP2B1 SRGAP1 ESR1 PACS1 LDLRAD4 TRIP11 PLIN4 CDC42BPA PRRC2C GPBP1L1 CAMKMT FOXO3 CERS2 CENPF LARP1
SGPL1 SYT10 AAK1 ARHGDIA PSMB5 BCKDHB CHCHD3 MSI2 ERBB4 FERMT2 SPIRE1 VPS53 SERINC2 TMEM64 PSMA3 UGCG SNAPC3 MTCL2 CSNK1E SKA2 PPIB NHSL1 TACC2 TTC1 NUP210L
SETD2 PDCD6IP TPST1 ZNRF1 CST3 NOL10 PCSK6 DDX46 PLCXD3 SLC24A3 CENPP NVL PDS5B STAU1 RALGAPA2 FLNB SLC16A14 PSMD1 EEF1B2 RPLP1 SBF2 DUS1L STC1 SECISBP2L COX6A1
EIF3B SF3B1 KAT14 LARS1 EFCAB14 ABCA5 R3HDM1 P4HB RPS19 ATXN7 PAFAH1B1 BRCA2 EIF3I SLMAP CAMK1D RALGAPA1 ZMYND8 PTMS TMEM178B EMC4 WDR70 ATG7 PIGU MYO5A AP4E1
RAD51C HDAC8 ZNF2 PDCD4 SYT12 GDF11 ATP13A1 DCP1A DIAPH1 FNDC10 TOM1L1 CA12 KIF5B UNK ZNF346 SEMA3C ARPC4-TTLL3 QRICH1 GNA11 TOM1L2 STK38 SHISA9 SEM1 POGZ UGDH
RPSA NBPF15 CTSD DCUN1D4 NSD1 RNF130 PBX1 RBMX ELP4 ARHGAP21 RPS8 NUMA1 CYB561A3 VKORC1L1 CCNI EIF4G3 SPATS2L ACTN4 SGCG CENPE PRKG1 FLNA RBFOX2 PCYOX1 CCNY
DCAF6 PLXND1 PRR11 KMT2E LMAN2 ARHGAP11B PPT1 EPS15 CRACD TRERF1 UBP1 MEIS1 MAU2 DLGAP5 IP6K1 RPL3 NBEA SH3GL1 MRPL48 SLC7A2 ITSN2 WWP1 RPL37A CCDC47 PHF21A
LARP4 EYA2 GNAS HM13 PPP2R2A TAF7 RPL31 EPN1 AUP1 GOLM2 ZNF654 CNKSR3 TXNDC12 IPO4 DHCR7 CLDN3 SSR4 ATF7IP2 COG4 LRCH3 RPS15 SOS1 DGKE GAPDH TANC1
RHOBTB3 RBM23 ADAM22 PAXIP1 ATP6AP1 PLOD2 RPS7 MAGT1 LAMC1 RLF CBX1 RPS12 SNX14 CPA6 ZNRF3 STC2 STARD10 TPI1 SMYD3 TMEM192 PSME4 NAA50 CEP295 TGFB2 TSPAN13
AHCYL2 RPS11 CFAP44 RPL23A MED12 HOMER2 DNMT1 PPP2R5E TMEM18 NEDD4 CREBBP UBE2R2 RPS28 POU2F1 NCAM2 KMT2A CBFA2T2 SLC9A8 MCU DNM2 ZC3H3 SPECC1 RPN2 DLC1 NRCAM
RPS21 INVS RSRC1 SNX17 RPL9 NCOR1 EHBP1 KRT8 MAP3K20 ASAP2 ST8SIA4 GRHL2 UBAP2 ABAT PLIN3 SUGP2 ABHD12 BCL2L13 DCAF5 PRDX5 HID1 CTCF ARHGEF10L RMND1 WDR62
ADAMTS19 DOCK5 UBR5 MAP3K3 MIS18BP1 GATA3 RAB1B PHACTR2 PLPP1 SUMF2 CEP350 ZCCHC8 SMARCA4 INPP4B NLK ALMS1 FUT8 GIPC1 RPL11 TUBA1B SSH2 CHST15 TET2

Down-regulated or lower (500):
ABCA12 ABL2 ABTB2 ACBD6 ACSL3 ACTG1 ADAR ADGRG6 AFAP1 AGAP1 AGO3 AGR2 AGR3 AHNAK AKAP11 ALCAM ANK3 ANKAR ANKRD11 ANKS1B ANO6 AP3B1 APPBP2 APRT ARFGEF1
ARID1A ARID4A ARL15 ARMC9 ARSG ATAD2 ATAD2B ATOSA ATP13A3 ATP1B1 ATP6V1H ATP8A2 ATXN1 ATXN2 AVL9 B4GALT1 BAIAP2L1 BAZ1B BAZ2B BBLN BBX BCOR BCR BICDL1 BIRC6
BLTP1 BLTP2 BLTP3B BMP7 BRD2 BRD3 BRIP1 BZW2 C2CD5 CAB39 CABLES1 CADPS2 CAMK2G CAPRIN1 CAPZB CARM1 CARMIL1 CBFA2T3 CD55 CD9 CDK6 CDKAL1 CDV3 CDYL CELF1
CELSR2 CEP15 CERS6 CHD8 CHURC1 CLIC4 CLTA CLTB CLU CNBP CNOT6L COBL COL4A5 COPA COPB2 COPE CSNK1A1 CTDSPL2 CTNNA1 CXXC5 DAAM1 DCLK1 DCP2 DDR1 DDX42
DDX56 DENND1A DENND5B DENR DIAPH2 DIP2C DLGAP4 DNAAF9 DNAJC2 DNAJC22 DOCK1 DPH6 DSPP DSTN DTNBP1 ECPAS EDC3 EDF1 EEF1D EEF2 EGR1 EID1 EIF2A EIF2AK2 EIF2S1
EIF3A EIF3H ELAPOR1 ELF2 ELOVL6 EMP2 ENOSF1 EPB41L5 EPHA4 ERBB3 ERC2 ERRFI1 ESYT2 ETFA EVL EXOC6B EZR FANCC FASN FBXL18 FBXL20 FHIP1A FOXK1 FOXO1 FOXP1
FRK FRYL FXYD3 FZD6 GAN GATAD2B GCC2 GEMIN5 GFRA1 GMPS GNAQ GPC1 GPC6 GRB2 GSE1 H3-3B HACD2 HDGFL3 HDLBP HEATR6 HELB HERC2 HIF1A HIVEP1 HLA-E
HMCN1 HMGB2 HOMER1 HSD17B4 HSF1 HUWE1 ICA1 IFI27 IFI6 IFITM3 IGF1R IMMP2L INTS2 IPO7 IPO9 IQGAP1 IRX3 ITGAV ITPKC JARID2 JMJD1C KAZN KDM3A KDM5B KIAA0232
KIAA1549 KIF4A KMT2C KMT5B KRT19 KYNU LAMP2 LAPTM4A LATS2 LCORL LDHA LDLR LGALS3 LHFPL2 LITAF LMBR1 LONRF2 LRCH1 LRMDA LRP1B LRPPRC LRRFIP1 LSM14A MACROD1 MAGED2
MAGI3 MAP2K1 MAP4 MAP4K4 MAP4K5 MAP7 MARK2 MASTL MAVS MB21D2 MCCC2 MCM3AP MDM2 MEF2A MIDEAS MKLN1 MLLT3 MLPH MORF4L2 MPP2 MRPL13 MSH2 MTDH MTR MYADM
MYCBP2 MYH9 MYL6 MYO10 MYO1B MYOF N4BP2L2 NAALADL2 NARS2 NCOA2 NCOA6 NDUFV3 NEBL NECTIN2 NF1 NF2 NFAT5 NFX1 NHERF1 NHP2 NIPBL NOC2L NOS1AP NPEPPS NR2C2
NR2F2 NRBP1 NRF1 NRIP1 NSD3 NSMCE2 NSUN3 NT5C2 NUDC NUDCD1 NUFIP2 NXNL2 OGA OGT OLA1 OSBPL9 PACSIN2 PAPSS2 PARD6B PARN PAWR PCDH7 PCED1B PDXK PER2
PFKL PHF3 PHPT1 PIK3C2A PIP4K2A PKIB PKP4 PLCB1 PLEC PMEPA1 POLDIP3 POLR2A POTEF PPDPF PPIG PPM1D PPP2R3C PPP2R5C PPP3CA PPP6R2 PRICKLE2 PRKAR2A PRKCE PRKDC PRKRIP1
PRLR PRPF40B PSME1 PSPC1 PTBP3 PTPRA PUM1 RAB10 RAB22A RAB31 RAB6A RABGAP1L RAP1B RAPGEF1 RASAL2 RBBP4 RBBP6 RBM47 RBM6 RC3H1 RC3H2 RCOR1 RERG REST REV3L
RGS6 RHOC RHPN2 RINT1 RNF115 RNF213 RNF38 RNF4 RNGTT RPL12 RPL18 RPL19 RPL27A RPL29 RPL30 RPL34 RPL37 RPL4 RPLP2 RPS25 RPS29 RPS4X S100A10 S100A11 S100A14
SASH1 SCAMP4 SCARB2 SCD SCD5 SCLT1 SCMH1 SCUBE2 SDC4 SDK1 SEC24D SENP5 SENP6 SERINC5 SERPINA3 SET SETD5 SFTPA2 SGMS1 SH3BP5 SHANK2 SHTN1 SIN3A SIPA1L1 SIPA1L3
SLC1A5 SLC22A23 SLC25A16 SLC2A10 SLC35E3 SLC4A7 SLC7A5 SLF2 SMURF2 SNTB2 SNX8 SON SPICE1 SPOP SPRED2 SPTBN1 SREBF2 SRMS SRPK2 SRRM2 SSBP2 STAT1 STAT3 STK24 SULF2
SYT1 TAF1 TBL1XR1 TENT2 TFF1 THEM6 THSD4 TJP1 TLK1 TLK2 TM9SF4 TMEM131L TMEM150C TMEM164 TMEM184A TMEM184C TMSB10 TMTC2 TNRC6B TOP1 TPM4 TPR TRAPPC9 TRIM33 TRIM66
TRIP12 TRMT2B TRPS1 TTC6 TUFT1 TWSG1 TXNIP UBA2 UBAC2 UBB UBE2H UBE2J2 UBE2K UBL3 UBTF USP25 USP8 UTRN VMP1 VOPP1 WAPL WASF2 WASHC5 WASL WDR43
WDR47 WDR73 WSB1 WWOX WWTR1 XPO1 YWHAB YWHAE YWHAZ YY1 ZC3HAV1 ZDHHC20 ZER1 ZFAND3 ZFHX3 ZFP36L1 ZFYVE9 ZMIZ1 ZNF138 ZNF292 ZNF609 ZNF785 ZNF791 ZNFX1 ZSWIM6
